Phagocytosis genes in U-937
Homo sapiens, BioGRID ORCS

Authors exposed cells to myelin conjugated to magnetic 30 nm diameter iron oxide nanoparticles then used magnetic selection and sequencing to identify cells where particle uptake (phagocytosis) was affected.|gRNAs with positive combo effects are enriched in the magnetically bound fraction and represent genes that are necessary for efficient phagocytosis, gRNAs with negative combo effects are depleted in the magnetically bound fraction and represent genes that inhibit phagocytosis

Cells: U-937 (Lymphoma Cell Line)
Setup: Timecourse, 5 Days
Phenotype: phagocytosis
Library: Bassik Human CRISPR Knockout Library (CRISPRn, knockout, Cas9)
Format: Pool, phenotype screen
Genes scored: 20477
Analysis: CasTLE
Hit criterion: Score.1 (CasTLE Score) >= 22.1
Study: Haney MS (2018), PMID 30397336

Hits (128):
- MAPK1 (mitogen-activated protein kinase 1): CasTLE Score 224
- ITGB2 (integrin subunit beta 2): CasTLE Score 176
- NHLRC2 (NHL repeat containing 2): CasTLE Score 175
- TLN1 (talin 1): CasTLE Score 165
- PRKD2 (protein kinase D2): CasTLE Score 147
- PRKCB (protein kinase C beta): CasTLE Score 132
- PRKCD (protein kinase C delta): CasTLE Score 125
- SHOC2 (SHOC2 leucine rich repeat scaffold protein): CasTLE Score 100
- FERMT3 (FERM domain containing kindlin 3): CasTLE Score 97.3
- SUCNR1 (succinate receptor 1): CasTLE Score 90.8
- KAT6A (lysine acetyltransferase 6A): CasTLE Score 88.2
- PLEK (pleckstrin): CasTLE Score 81.2
- RP11-45M22.4: CasTLE Score 79.6
- LZTR1 (leucine zipper like post translational regulator 1): CasTLE Score 77
- NCKAP1L (NCK associated protein 1 like): CasTLE Score 75.3
- PPP6R1 (protein phosphatase 6 regulatory subunit 1): CasTLE Score 72.2
- SRSF6 (serine and arginine rich splicing factor 6): CasTLE Score 67.1
- ARAF (A-Raf proto-oncogene, serine/threonine kinase): CasTLE Score 65.7
- CYRIB (CYFIP related Rac1 interactor B): CasTLE Score 65.2
- KCTD5 (potassium channel tetramerization domain containing 5): CasTLE Score 62.3
- MEF2D (myocyte enhancer factor 2D): CasTLE Score 60.8
- ABI1 (abl interactor 1): CasTLE Score 60.5
- JUNB (JunB proto-oncogene, AP-1 transcription factor subunit): CasTLE Score 59.9
- UBE2L3 (ubiquitin conjugating enzyme E2 L3): CasTLE Score 58.4
- PTPN7 (protein tyrosine phosphatase non-receptor type 7): CasTLE Score 55.7
- SPRED2 (sprouty related EVH1 domain containing 2): CasTLE Score 54.5
- ZMYND8 (zinc finger MYND-type containing 8): CasTLE Score 54.1
- ARPC4-TTLL3 (ARPC4-TTLL3 readthrough): CasTLE Score 52.4
- NF1 (neurofibromin 1): CasTLE Score 51.6
- MESD (mesoderm development LRP chaperone): CasTLE Score 50.4
- HAPSTR1 (HUWE1 associated protein modifying stress responses): CasTLE Score 49.9
- MTA2 (metastasis associated 1 family member 2): CasTLE Score 49.6
- EIF2AK4 (eukaryotic translation initiation factor 2 alpha kinase 4): CasTLE Score 49.3
- ERP44 (endoplasmic reticulum protein 44): CasTLE Score 48.5
- RASA2 (RAS p21 protein activator 2): CasTLE Score 47.2
- UXS1 (UDP-glucuronate decarboxylase 1): CasTLE Score 46.9
- KAT2A (lysine acetyltransferase 2A): CasTLE Score 46.3
- MBNL1 (muscleblind like splicing regulator 1): CasTLE Score 45.6
- CCNC (cyclin C): CasTLE Score 44.6
- ARPC3 (actin related protein 2/3 complex subunit 3): CasTLE Score 44.2
- RIT1 (Ras like without CAAX 1): CasTLE Score 44
- TMEM165 (transmembrane protein 165): CasTLE Score 42.7
- HSP90B1 (heat shock protein 90 beta family member 1): CasTLE Score 41.9
- MLLT1 (MLLT1 super elongation complex subunit): CasTLE Score 41.4
- KRAS (KRas proto-oncogene, GTPase): CasTLE Score 40.9
- JAK1 (Janus kinase 1): CasTLE Score 40.7
- AHSA1 (activator of HSP90 ATPase activity 1): CasTLE Score 40.4
- CERS2 (ceramide synthase 2): CasTLE Score 40.2
- ELOVL1 (ELOVL fatty acid elongase 1): CasTLE Score 39.6
- ATXN7 (ataxin 7): CasTLE Score 39.1
- RC3H1 (ring finger and CCCH-type domains 1): CasTLE Score 38.6
- GNAI2 (G protein subunit alpha i2): CasTLE Score 37.9
- RAF1 (Raf-1 proto-oncogene, serine/threonine kinase): CasTLE Score 37.9
- RRAGA (Ras related GTP binding A): CasTLE Score 37.7
- ACTR2 (actin related protein 2): CasTLE Score 37.5
- BRPF1 (bromodomain and PHD finger containing 1): CasTLE Score 37.2
- TLE3 (TLE family member 3, transcriptional corepressor): CasTLE Score 36.9
- GAB1 (GRB2 associated binding protein 1): CasTLE Score 36.4
- ACTR3 (actin related protein 3): CasTLE Score 36
- TNPO1 (transportin 1): CasTLE Score 35.5
- ARPC4 (actin related protein 2/3 complex subunit 4): CasTLE Score 35.2
- DUSP4 (dual specificity phosphatase 4): CasTLE Score 35
- SUPT20H (SPT20 homolog, SAGA complex component): CasTLE Score 34.4
- UBLCP1 (ubiquitin like domain containing CTD phosphatase 1): CasTLE Score 33.2
- AMBRA1 (autophagy and beclin 1 regulator 1): CasTLE Score 33.2
- SUPT7L (SPT7 like, STAGA complex subunit gamma): CasTLE Score 32.9
- ARIH2 (ariadne RBR E3 ubiquitin protein ligase 2): CasTLE Score 32
- SENP8 (SUMO peptidase family member, NEDD8 specific): CasTLE Score 31.2
- KDM5C (lysine demethylase 5C): CasTLE Score 31.1
- RPS6KA3 (ribosomal protein S6 kinase A3): CasTLE Score 30.6
- MGAT1 (alpha-1,3-mannosyl-glycoprotein 2-beta-N-acetylglucosaminyltransferase): CasTLE Score 30.4
- STT3A (STT3 oligosaccharyltransferase complex catalytic subunit A): CasTLE Score 30.4
- RPS6KA1 (ribosomal protein S6 kinase A1): CasTLE Score 30.2
- UBE2F (ubiquitin conjugating enzyme E2 F (putative)): CasTLE Score 30.2
- RRAGC (Ras related GTP binding C): CasTLE Score 29.7
- STUB1 (STIP1 homology and U-box containing protein 1): CasTLE Score 29.6
- CEBPE (CCAAT enhancer binding protein epsilon): CasTLE Score 29.4
- CSK (C-terminal Src kinase): CasTLE Score 29.4
- ACTB (actin beta): CasTLE Score 29.3
- MAP2K3 (mitogen-activated protein kinase kinase 3): CasTLE Score 29.3
- SH2B3 (SH2B adaptor protein 3): CasTLE Score 29.2
- MLLT6 (MLLT6, PHD finger containing): CasTLE Score 29.2
- ICAM1 (intercellular adhesion molecule 1): CasTLE Score 29.1
- USP22 (ubiquitin specific peptidase 22): CasTLE Score 29.1
- SP2 (Sp2 transcription factor): CasTLE Score 29
- CREBBP (CREB binding lysine acetyltransferase): CasTLE Score 28.5
- NIFK (nucleolar protein interacting with the FHA domain of MKI67): CasTLE Score 28.1
- ACTR5 (actin related protein 5): CasTLE Score 27.7
- BRAP (BRCA1 associated protein): CasTLE Score 27.7
- SYS1-DBNDD2 (SYS1-DBNDD2 readthrough (NMD candidate)): CasTLE Score 27.5
- RAB7A (RAB7A, member RAS oncogene family): CasTLE Score 27.4
- ZDHHC5 (zDHHC palmitoyltransferase 5): CasTLE Score 27.4
- LAMTOR2 (late endosomal/lysosomal adaptor, MAPK and MTOR activator 2): CasTLE Score 27.4
- OSTC (oligosaccharyltransferase complex non-catalytic subunit): CasTLE Score 27.3
- AGFG1 (ArfGAP with FG repeats 1): CasTLE Score 27.3
- DOCK2 (dedicator of cytokinesis 2): CasTLE Score 27.1
- CYFIP1 (cytoplasmic FMR1 interacting protein 1): CasTLE Score 27
- ZNF699 (zinc finger protein 699): CasTLE Score 26.9
- SLC35A2 (solute carrier family 35 member A2): CasTLE Score 26.8
- KLHDC3 (kelch domain containing 3): CasTLE Score 26.4
- FOXP4 (forkhead box P4): CasTLE Score 26
- MEN1 (menin 1): CasTLE Score 25.4
- ELF1 (E74 like ETS transcription factor 1): CasTLE Score 25.3
- UQCR11 (ubiquinol-cytochrome c reductase, complex III subunit XI): CasTLE Score 25.2
- EDF1 (endothelial differentiation related factor 1): CasTLE Score 25.1
- AMD1 (adenosylmethionine decarboxylase 1): CasTLE Score 25.1
- ZNF592 (zinc finger protein 592): CasTLE Score 25
- BRK1 (BRICK1 subunit of SCAR/WAVE actin nucleating complex): CasTLE Score 24.8
- SEPHS1 (selenophosphate synthetase 1): CasTLE Score 24.4
- GATAD2B (GATA zinc finger domain containing 2B): CasTLE Score 24.3
- YPEL5 (yippee like 5): CasTLE Score 23.7
- ALG8 (ALG8 alpha-1,3-glucosyltransferase): CasTLE Score 23.7
- ARPC2 (actin related protein 2/3 complex subunit 2): CasTLE Score 23.7
- GUCA2B (guanylate cyclase activator 2B): CasTLE Score 23.7
- COG1 (component of oligomeric golgi complex 1): CasTLE Score 23.5
- ZMYND11 (zinc finger MYND-type containing 11): CasTLE Score 23.4
- PRMT9 (protein arginine methyltransferase 9): CasTLE Score 23.2
- GFI1 (growth factor independent 1 transcriptional repressor): CasTLE Score 23.1
- SPCS2 (signal peptidase complex subunit 2): CasTLE Score 23
- ANKHD1-EIF4EBP3 (ANKHD1-EIF4EBP3 readthrough): CasTLE Score 22.8
- GET4 (guided entry of tail-anchored proteins factor 4): CasTLE Score 22.6
- MAGT1 (magnesium transporter 1): CasTLE Score 22.5
- XRN1 (5'-3' exoribonuclease 1): CasTLE Score 22.5
- H2AC19 (H2A clustered histone 19): CasTLE Score 22.4
- FURIN (furin, paired basic amino acid cleaving enzyme): CasTLE Score 22.2
- BCL11A (BCL11 transcription factor A): CasTLE Score 22.1
- GDF10 (growth differentiation factor 10): CasTLE Score 22.1
- CITED2 (Cbp/p300 interacting transactivator with ED-rich tail 2): CasTLE Score 22.1
